Organism: Homo sapiens
Source: Harmonizome dataset LINCS L1000 CMAP Signatures of Differentially Expressed Genes for Small Molecules
Set type: small molecule perturbation
Association: gene-small molecule associations by differential expression of gene following small molecule perturbation
Measurement: gene expression by L1000 assay

Increased expression (23):
- INSIG1 (insulin induced gene 1)
- STXBP1 (syntaxin binding protein 1)
- SQLE (squalene epoxidase)
- IGFBP2 (insulin like growth factor binding protein 2)
- ERBB3 (erb-b2 receptor tyrosine kinase 3)
- DHCR7 (7-dehydrocholesterol reductase)
- ANKRD10 (ankyrin repeat domain 10)
- SERPINA3 (serpin family A member 3)
- 1060P11.3
- SCD (stearoyl-CoA desaturase)
- HMGCR (3-hydroxy-3-methylglutaryl-CoA reductase)
- MT1F (metallothionein 1F)
- IGFBP5 (insulin like growth factor binding protein 5)
- ATP2B4 (ATPase plasma membrane Ca2+ transporting 4)
- GPNMB (glycoprotein nmb)
- ALDOC (aldolase, fructose-bisphosphate C)
- TIMP3 (TIMP metallopeptidase inhibitor 3)
- RAB38 (RAB38, member RAS oncogene family)
- H1-2 (H1.2 linker histone, cluster member)
- TNS1 (tensin 1)
- ADH1B (alcohol dehydrogenase 1B (class I), beta polypeptide)
- RAB4A (RAB4A, member RAS oncogene family)
- NCAM1 (neural cell adhesion molecule 1)

Decreased expression (6):
CNPY3, CXCL14, FOXG1, MAFF, NME4, SPRY2

Gene list: BRD-A68739437_-666_MCF7_6.0_h_10.0_um
